Abemaciclib_NCI-H23
Homo sapiens, Harmonizome dataset Tahoe Therapeutics Tahoe 100M Perturbation Atlas

Abemaciclib perturbation in NCI-H23 cell line (Tahoe Therapeutics)

Set type: drug perturbation
Association: gene-drug perturbation associations by differential expression of gene following drug perturbation
Measurement: gene expression by RNA-seq

Increased expression (100):
- LRPPRC (leucine rich pentatricopeptide repeat containing)
- GPHN (gephyrin)
- HSP90AB1 (heat shock protein 90 alpha family class B member 1)
- MTHFD1L (methylenetetrahydrofolate dehydrogenase (NADP+ dependent) 1 like)
- KCNMA1 (potassium calcium-activated channel subfamily M alpha 1)
- SEMA3C (semaphorin 3C)
- HSPA5 (heat shock protein family A (Hsp70) member 5)
- DNAJC5 (DnaJ heat shock protein family (Hsp40) member C5)
- AKAP12 (A-kinase anchoring protein 12)
- MACF1 (microtubule actin crosslinking factor 1)
- ASH1L (ASH1 like histone lysine methyltransferase)
- RAB7A (RAB7A, member RAS oncogene family)
- CAMKMT (calmodulin-lysine N-methyltransferase)
- EIF4G3 (eukaryotic translation initiation factor 4 gamma 3)
- GBE1 (1,4-alpha-glucan branching enzyme 1)
- WDR43 (WD repeat domain 43)
- TAS2R14 (taste 2 receptor member 14)
- ANK2 (ankyrin 2)
- FAF1 (Fas associated factor 1)
- SCFD2 (sec1 family domain containing 2)
- EML4 (EMAP like 4)
- SND1 (staphylococcal nuclease and tudor domain containing 1)
- PPP6R3 (protein phosphatase 6 regulatory subunit 3)
- CTTN (cortactin)
- ZCCHC7 (zinc finger CCHC-type containing 7)
- INTS6 (integrator complex subunit 6)
- AGAP1 (ArfGAP with GTPase domain, ankyrin repeat and PH domain 1)
- CCND2 (cyclin D2)
- SAMD4A (sterile alpha motif domain containing 4A)
- DST (dystonin)
- HIVEP2 (HIVEP zinc finger 2)
- TASOR2 (transcription activation suppressor family member 2)
- HSPD1 (heat shock protein family D (Hsp60) member 1)
- OSMR (oncostatin M receptor)
- AFF3 (ALF transcription elongation factor 3)
- PRKCE (protein kinase C epsilon)
- PRKDC (protein kinase, DNA-activated, catalytic subunit)
- P4HB (prolyl 4-hydroxylase subunit beta)
- CLTC (clathrin heavy chain)
- EIF5B (eukaryotic translation initiation factor 5B)
- PDLIM5 (PDZ and LIM domain 5)
- ANKRD17 (ankyrin repeat domain 17)
- COPA (coat protein complex I subunit alpha)
- GFPT1 (glutamine--fructose-6-phosphate transaminase 1)
- CMSS1 (cms1 ribosomal small subunit homolog)
- ERC1 (ELKS/RAB6-interacting/CAST family member 1)
- ZFAND3 (zinc finger AN1-type containing 3)
- ANKRD11 (ankyrin repeat domain 11)
- TPM3 (tropomyosin 3)
- PNN (pinin, desmosome associated protein)
- ASAP1 (ArfGAP with SH3 domain, ankyrin repeat and PH domain 1)
- HNRNPC (heterogeneous nuclear ribonucleoprotein C)
- GTPBP4 (GTP binding protein 4)
- CDK17 (cyclin dependent kinase 17)
- MCL1 (MCL1 apoptosis regulator, BCL2 family member)
- XRCC5 (X-ray repair cross complementing 5)
- GOLGA4 (golgin A4)
- MDGA2 (MAM domain containing glycosylphosphatidylinositol anchor 2)
- EIF3A (eukaryotic translation initiation factor 3 subunit A)
- HNRNPA2B1 (heterogeneous nuclear ribonucleoprotein A2/B1)
- HNRNPU (heterogeneous nuclear ribonucleoprotein U)
- KCNQ5 (potassium voltage-gated channel subfamily Q member 5)
- GMDS (GDP-mannose 4,6-dehydratase)
- CHCHD3 (coiled-coil-helix-coiled-coil-helix domain containing 3)
- FKBP4 (FKBP prolyl isomerase 4)
- FNDC3B (fibronectin type III domain containing 3B)
- NUFIP2 (nuclear FMR1 interacting protein 2)
- ATP2B1 (ATPase plasma membrane Ca2+ transporting 1)
- HSP90AA1 (heat shock protein 90 alpha family class A member 1)
- TOP1 (DNA topoisomerase I)
- PMM2 (phosphomannomutase 2)
- GLS2 (glutaminase 2)
- GDI2 (GDP dissociation inhibitor 2)
- RBM25 (RNA binding motif protein 25)
- MCTP1 (multiple C2 and transmembrane domain containing 1)
- XPOT (exportin for tRNA)
- MYH9 (myosin heavy chain 9)
- PA2G4 (proliferation-associated 2G4)
- VCL (vinculin)
- STK4 (serine/threonine kinase 4)
- PRRC2C (proline rich coiled-coil 2C)
- VTI1A (vesicle transport through interaction with t-SNAREs 1A)
- ACTR3 (actin related protein 3)
- HSPA8 (heat shock protein family A (Hsp70) member 8)
- EEF1A1 (eukaryotic translation elongation factor 1 alpha 1)
- RBM19 (RNA binding motif protein 19)
- KHDC4 (KH domain containing 4, pre-mRNA splicing factor)
- IARS1 (isoleucyl-tRNA synthetase 1)
- RAB1A (RAB1A, member RAS oncogene family)
- GNB1 (G protein subunit beta 1)
- E2F3 (E2F transcription factor 3)
- YARS1 (tyrosyl-tRNA synthetase 1)
- ACTN1 (actinin alpha 1)
- SCD (stearoyl-CoA desaturase)
- IPO7 (importin 7)
- ATP13A3 (ATPase 13A3)
- ADIPOR2 (adiponectin receptor 2)
- SRSF1 (serine and arginine rich splicing factor 1)
- CORO1C (coronin 1C)
- SMG1 (SMG1 nonsense mediated mRNA decay associated PI3K related kinase)

Decreased expression (100):
TMSB10, YBX3, TFPI2, VIM, TXNRD1, ZBTB20, MYL12B, RPL35A, RB1CC1, EGR1, BBX, RICTOR, WSB1, TAX1BP1, PHIP, CCDC91, RPLP1, BCAS3, IGF1R, RPL23, TNRC6B, BNIP3L, MT2A, FTL, PFN1,
TFDP2, SLC38A2, KDM3A, MED13L, AKT3, PAN3, GATAD2B, PHF21A, RPL12, RSF1, DENND5B, PHLDA1, KRT18, OGA, CSGALNACT1, NCAPD2, SLC2A3, RPS19, MYL12A, RPS8, POTEF, ZMYND8, S100A6, PGK1, RPL26,
CALM2, FOXP1, PNRC1, RPL32, SERINC3, UBB, FBXL20, IGF2, STAT1, TPI1, RPL5, YWHAZ, WASF2, SMARCC1, RPS21, EXOC4, CDK19, SEPTIN7, SINHCAF, CRIM1, RPL19, TOP2A, AKAP9, RPS15, GSTP1,
PPM1L, RPS4X, NEK7, RPS29, SLC25A36, JAK1, ZNF292, S100A11, MIS18BP1, RPS27, NBR1, CBX3, AHNAK, RPLP0, LOC112694756, YBX1, TEAD1, RPS14, ARL6IP1, HBP1, ATP5F1E, ANKRD12, RAD21, RPL37A, IGF2BP3
